Organism: Homo sapiens
Source: Enrichr library LINCS L1000 Chem Pert
Set type: genes differentially expressed after treatment with a drug or compound
Resource: https://clue.io/

Up-regulated or higher (141):
ABCC4, AFF1, APOD, AQP1, ARL6IP5, ASPM, ASS1, ATF5, ATP2B4, AURKA, BAG3, BAZ2B, BBX, BCL11A, BCL6, BUB1, C1orf115, CCL20, CCNB2, CCNG1, CCNG2, CCNI, CDH1, CDH3, CDK19,
CEBPD, CHN1, CKAP2, CKS2, COBL, COL4A5, CRABP1, CRYAB, CRYZ, CXCL13, CXCL5, DAZAP2, DCN, DENND1B, DIAPH2, DLGAP5, DNAJB1, DNAJB6, DSG2, EFCAB14, EGF, EGFL6, FAM13A, FOLR1, FTH1,
FXR1, GAS1, GLUL, GPM6B, HACD3, HECA, HPGD, HSD17B11, HSPA1A, HSPA6, HSPA8, HSPB8, HSPD1, HSPH1, IRX5, ITM2C, ITPKB, JMJD6, JUP, KCNH2, KDELR2, KDM5B, KLHDC10, KLHL24, KRT19,
LDHB, LGALS8, LTF, MAGED1, MAOA, MAOB, MKRN1, MMP12, MYB, MYO5C, NDRG1, NEDD4L, NME4, NOTCH1, NUSAP1, NXN, OLA1, P4HA1, P4HA2, PAK4, PCBD1, PDK3, PERP, PIAS1, PIK3R3,
PLA1A, PLEKHB1, PRAME, PSMD10, PTGDS, QPRT, RACGAP1, RGS2, RPL22, RPL28, RPL31, S100A8, SDCBP, SELENOP, SERPINA3, SIK1, SLC2A1, SLC2A3, SLC5A3, SOD2, SOX4, SPAG4, SPINT1, SPINT2, SPR,
STAG2, STC1, STK26, TMEM97, TOP2A, TSPAN13, TSPYL5, TTK, TXNIP, UBE2C, UTP14C, WFS1, XIST, YKT6, YPEL5, ZNF292

Down-regulated or lower (148):
TGFB1, CCDC85B, PUS7, GALE, SERPINE1, MRTO4, PLSCR1, DLC1, CEP15, CDC45, PHLDA2, NFKBIA, WNT5A, GART, DHRS2, TNFRSF12A, GATA6, SNAI2, PHLDA1, FAM216A, S100P, ACADVL, MMP7, PLAUR, MYC,
CCN2, SERPINB2, PNP, ID3, IFRD2, GLIPR1, POLD4, EDN1, THBS1, RGS4, LMCD1, AMIGO2, CCL4, ATP1B1, SYNJ2, SCG5, MT2A, NTM, MRPS28, DDX17, VEGFC, FABP5, HES1, GUSB, JUN,
GREM1, CD24, CYP1B1, KLF4, MAFF, EMP1, GDF15, STX1A, UPP1, LIF, PMAIP1, ID4, MCL1, ASPH, IER3, ALDH1A3, RFTN1, PAK1IP1, FZD7, SPRY4, TM4SF1, OAS1, SLC25A13, INHBA, PLEKHJ1,
HDAC9, ETV5, SLC4A4, ALCAM, COMP, SOBP, ATF3, TLR4, FOSL1, EPHA2, PCK2, MYO10, AXL, EMG1, HMOX2, REG1A, VSNL1, PDGFD, COL14A1, SOAT1, TIPARP, OLFM4, REG3A, AMDHD2, SRM,
TFPI2, SRPX, PLAU, CA2, IER2, ISG15, KLF6, DKK3, CRLF1, FHL2, NEFL, GEM, NREP, MCM5, CCND1, CCN1, CYTH1, DLX2, CIRBP, GULP1, CD44, ABCA8, PRSS2, POLR1G, RRS1,
PLK3, F3, LGALS3BP, ACADM, SPRY2, MTHFD1, MMP19, ETV1, SMAD7, HMGA2, GNAS, DACT1, ID1, LRRC17, MRPL40, SERPINE2, LSM7, DUSP6, SPOCK1, PTN, PDGFA, NRG1, CCL2

Gene list: LJP006 HS578T 24H-geldanamycin-0.37
